# Snhg5 Sirna Knock Hct116 GSE76801 1

Organism: Homo sapiens
Source: Enrichr library RNAseq Automatic GEO Signatures Human
Set type: genes differentially expressed between conditions of a GEO RNA-seq study

Up-regulated or higher (250):
ITGA5, EEF1A1, MICB, ARRDC3, HOXA10, CCN1, SPOPL, SPOP, FBXW4P1, AKIRIN1, DUSP5, NPM1, TIMM23B, RPS9, MORF4L1, FERMT2, ANAPC13, KHSRP, WBP2, DNAJC27, LDHA, EIF3E, TENT5B, RHOA, GCLC,
KRT81, SNUPN, P4HA1, GPR135, MSMO1, HOXA4, PDGFB, TRNAU1AP, EID3, HMGA1, ATF1, PIP5K1A, GRINA, CAMSAP2, TUFT1, MID1, MOSPD1, ITGB1, PPP2R5A, ZMAT3, AIRIM, CHST11, AMOTL2, SINHCAF, PPP2R2A,
ZFAND5, TRIM28, PLAUR, ADAM17, CSNK2A2, GNG12, PNRC1, TBL1XR1, DSC2, KLHL15, OCLN, PDLIM1, CLK1, C8orf58, EREG, HSP90B2P, KRT8, TAF1D, CAV1, SLC30A1, CNIH1, CLDN7, TNFRSF10D, NAA50, NAA15,
SELENOT, TAF13, BPNT2, SRXN1, BKGD, RAB4A, TBC1D19, RHOQP1, SLC7A11, MAPK6, KRT8P11, BTF3, YRDC, MISP, BIRC3, DBP, PLIN3, MTF2, GOLT1B, CTNNAL1, SF3B4, MMADHC, RAB2A, SMIM15, ATG12,
AP000769.1, CRIPT, TOR1AIP2, PTRH2, CAPZA2, BRIX1, HOXB4, NRAS, HOXB8, MLLT11, CYP51A1, ELL2, CRABP2, YARS1, EIF1AX, SUMO2, KRT34, NKRF, MICA, LRRC75A, RSRC2, MED21, NUAK1, JMY, CHMP2B,
FTH1P15, LAMB3, LILRB3, ENO1, RCL1, HOXC10, VDAC2, GLIPR1, PPP2CA, RNF11, RBM24, STAM, FTL, BABAM2, TKT, RAD23B, SC5D, ISOC1, GRB2, KRT18, ZNF143, ANXA11, PAWR, HMGCS1, HBG2,
SNU13, MIDN, DRAM1, DESI2, ACBD3, CPA4, MIGA1, TNFRSF10B, WTAP, RAB11FIP2, UBXN8, PMAIP1, DKK1, CYP4F3, EGR1, ARL14EPL, WEE1, ST13, TNFRSF10A, SGTB, LAPTM4B, SEC14L1P1, ALCAM, DDX47, CREBRF,
TOMM20, OVGP1, SUMO1, PTGES3L, SLC10A5, C11orf58, F2RL1, MAGEA2B, PARD6B, IRF2BP2, DCUN1D3, MORF4L2, RCC1, BRD2, SQLE, CD55, RBM4, EIF5A2, VPS4B, OSER1, THUMPD1, RPL22L1, CISD2, MAFF, ZNF281,
HOXA5, FTH1, RABGGTB, EIF2S3, GNG5, AASDHPPT, TEX14, EID2, SRSF3, MRPL50, KPNA3, KCMF1, UGCG, GLO1, HBEGF, PSAT1, VDAC1, ALDH3A2, HPRT1, CCN2, RND3, NABP1, GRPEL1, RPL4, VCPKMT,
EIF2A, ZNF207, ZNF394, NUAK2, HAUS2, TOMM5, STC2, CYCS, SOCS2, HDGF, KRT7, CEBPB, AKAP12, ARHGAP5, SNHG32, ZBTB34, BCAR3, MAP1LC3B, SMNDC1, ELL, GPR63, CCNB1IP1, SEMA6A, ATF3, PRDX1

Down-regulated or lower (250):
ACAP3, ACTR1A, ADI1, ALDH3B1, ANAPC15, ANKH, AP2A1, AP3D1, APOL2, ARF3, ARHGEF1, ARL1, ARPIN, ASF1B, ASIC1, ASNSD1, ATG4D, ATP6V0D1, BAK1, BCL7A, BOP1, BTBD2, BTG3, C1RL, CABLES1,
CAMKK2, CANT1, CBY1, CCM2, CDC34, CDC42, CDC42EP1, CDC45, CDCA3, CENPB, CEP131, CHAF1A, CHD5, CKAP4, CLIP2, COL6A2, CRELD2, CRTC1, CTB-50L17.10, CTDSPL, CUEDC1, DBNDD1, DCAF15, DENND6A, DGCR2,
DHRS11, DHTKD1, DHX32, DNMT1, DPYSL5, DUSP22, E2F1, EHBP1L1, EIF3B, ELP6, EPB41L4B, ETV5, EVI5L, FAM131C, FAM222B, FAM234A, FAM86B1, FAM89A, FBF1, FBH1, FBXL16, FBXW4, FKRP, FLOT2, FOXRED2,
FTSJ3, GALNT18, GALNT2, GCAT, GDE1, GFM2, GIPC1, GIT1, GLI4, GLIPR2, GLIS2, GOLM1, GOT1, GPN3, GPSM1, GRB10, GSDMD, GTPBP6, HAGH, HDLBP, HMGCL, HNRNPUL2, HS1BP3, IGSF3, IL17RA,
IL27RA, IMPA2, INF2, ITPA, KATNB1, KCNH3, KIAA0930, LAMTOR1, LARGE2, LCMT1, LDLRAP1, LIMK1, LOXL1, LRPAP1, LRRC45, LSR, LTB4R, LTBP4, MACROH2A2, MALL, MAP3K3, MAP4K4, MAPK8IP2, MED24, MEGF9,
METTL9, MFHAS1, MGRN1, MMP15, MOSPD3, MRM1, MRPS6, MYBL1, MYBL2, MYH14, NACC2, NCS1, NDUFAB1, NECTIN1, NEK6, NFIX, NIT2, NLRX1, NOC2L, NRGN, NT5DC2, OSBPL5, OSBPL7, PACS2, PACSIN3,
PALM, PAQR4, PCTP, PDE9A, PDIK1L, PGLS, PIAS4, PITPNA, PLCB3, PLCG1, POGLUT2, POLR3GL, PPFIBP1, PPL, PPM1F, PPP1CA, PPP1R11, PPP1R12C, PPP2R2C, PPP6R1, PPP6R2, PRKACA, PRKCE, PSKH1, PSMD13,
PTGES3, PTPN18, PXMP2, R3HCC1, RAB11FIP4, RAB36, RABEPK, RABL6, RALBP1, REXO1, RGS12, RGS3, RHNO1, RNF144A, RNFT2, RPF1, RRAGD, RSAD1, RTN4R, RWDD2B, SACK1F, SAPCD2, SART1, SDC3, SDSL,
SEMA6B, SENP3, SERPINB6, SGSM3, SIVA1, SLC35H1, SLC48A1, SMARCA4, SNX18, SNX7, SOX4, SPR, STK35, STUB1, STYXL1, SUPT5H, TAB1, TACC2, TANGO2, TBC1D22A, TBCD, TFDP1, TMEM54, TMEM98, TNIP2,
TNRC18, TOR1B, TOR4A, TP53, TP73, TRIM65, TRIOBP, TRMT61B, TRPV1, TTLL12, TUBB3, UBAC1, WBP1L, WDR18, XAB2, XYLT2, ZBED2, ZBTB4, ZCCHC24, ZNF395, ZNF579, ZNF609, ZNF672, ZNF704, ZSWIM9

Study: GSE76801
